# Lewy body dementia DOID-12217 human GSE49036 sample 1068

Organism: Homo sapiens
Source: Enrichr library Disease Perturbations from GEO
Set type: genes differentially expressed in disease samples or models against controls
Resource: http://www.ncbi.nlm.nih.gov/geo/

Up-regulated or higher (366):
ABHD15, ABRACL, ADCY10P1, ADH1B, ADORA3, AHSA1, AKAIN1, AKR1C2, AKR1C3, ALOX5AP, ANLN, ANP32A-IT1, AQP9, ARHGAP42, ARRDC3, ATG4C, ATP1A3, AZGP1, BANF1, BCL2A1, BGLAP, BIN1, BLNK, BTG1, C12orf57,
C12orf75, C16orf54, C1orf174, C1QA, C1QB, C1QC, C2orf68, C5AR1, CA2, CALCB, CAPG, CAPN3, CASP1, CCL3, CCL4, CCL5, CD14, CD37, CD69, CDC42EP1, CEBPA, CEMIP, CENPQ, CEP192, CFH,
CHRDL1, CLCA4, CMTR2, COL15A1, COL16A1, COL21A1, CP, CPVL, CREG1, CSF2RB, CST7, CSTA, CTSC, CTSD, CTSS, CX3CR1, CXCL12, CXCL16, CXCR2, CXCR4, CYP4F3, CYTL1, DAD1, DDIT4, DDIT4L,
DEFA3, DHRS9, DHX29, DNAJB2, DOCK10, DPH6-DT, DRAM2, DUSP10, ECHDC3, EEF1AKMT3, EPHX1, ETAA1, EVI2B, F13A1, FAHD2CP, FAM81B, FCER1G, FCGBP, FCGR1BP, FCGR1CP, FCGR3A, FCGR3B, FCGRT, FGFBP2, FRAT2,
FUT8, FXYD5, GAA, GABPB2, GAS2, GATM-AS1, GDF10, GDPD3, GIMAP2, GLTP, GNG8, GOLGA7B, GPNMB, GPR160, GPR17, GPR34, GPX1, GREM1, GSTM1, GSTM2, GZMA, GZMB, GZMH, H1-2, H2AC19,
H2AC6, H2AC8, H2BC12, H2BC12L, H2BC21, H2BC4, H2BC5, H2BC7, H2BC8, H2BC9, H3C6, HBA1, HBB, HCG11, HCLS1, HHATL, HLA-DMA, HLA-DPA1, HLA-DRA, HLA-DRB3, HLA-DRB5, HPGDS, HPSE, HS3ST2, HSD11B1,
HSD17B11, HSPA1A, HSPA1B, HSPA6, HTR2B, HVCN1, IAPP, ID2B, IDI2-AS1, IER3, IFI44, IGSF6, IL18, IL1B, IMP3, IMPA2, IRF8, ISLR, ITM2A, JCAD, KCNJ2, KCNK1, KDM3B, KHDC1, KIAA0930,
LAPTM5, LEMD2, LINC00339, LINC01000, LINC01002, LINC01560, LIPA, LOC100128239, LOC100131541, LOC100134445, LOC100134822, LOC100288320, LOC100289230, LOC100505956, LOC100506318, LOC100506357, LOC100506501, LOC100506582, LOC100506847, LOC100506922, LOC100506979, LOC100507140, LOC100507487, LOC100509683, LOC100509911,
LOC100510224, LOC101927196, LOC101929497, LOC114224, LOC153684, LOC283516, LOC285835, LOC389831, LOC653513, LOC729658, LST1, LTF, LY6G5C, LY75, LY86, LY96, LYN, LYVE1, LYZ, MAN1A1, MAN2A1, MARCHF2, MBOAT1, MIR100HG, MNS1,
MOB1B, MOG, MPEG1, MRC1, MS4A14, MS4A4A, MS4A7, MSL2, MT-ND6, MT1F, MYOM2, N4BP2, NCF1C, NCF2, NKX2-2, NLRP2, NMU, NPC2, NPIPB3, NQO1, NTS, OLFML3, OLR1, OMD, OR2L13,
OR7D2, P2RX7, P2RY12, PABPN1, PALD1, PCK1, PCP4L1, PEX6, PLA2G7, PLEKHH2, PLK2, PLPP2, PLS1, PLXNB3, PNOC, POLE3, PPBP, PRKXP1, PRPF38B, PRPF39, PRR34-AS1, PSMA3-AS1, PSPH, PTPRD-AS1, PVALB,
PYCARD, RAB33A, RAB5B, RAB8A, RABAC1, RBBP5, RBM14-RBM4, RBM4B, RELN, RIT1, RNASE4, RNASE6, RNASET2, RNF139-DT, RNF166, RNF19B, RPL13AP6, RSKR, RYR2, S100A12, S100A8, S100A9, S100P, SERTM1, SETP4,
SFR1, SHISA2, SLC14A1, SLC16A1, SLC32A1, SLC47A1, SLC7A7, SLF2, SLFN11, SMS, SNHG19, SNHG9, SNRNP40, SNTA1, SNX31, SOCS6, SPP1, STMN4, SYK, TAPT1-AS1, TARP, TDRD6, TLR3, TLR5, TLR7,
TM6SF1, TMED2, TMEM119, TMEM125, TMEM144, TMEM235, TMEM45A, TMEM52B, TNFAIP6, TNFSF13B, TNMD, TOMM22, TPTEP1, TREM2, TRGC2, TRIM16, TRIM73, TRMT13, TSPAN15, TSPAN8, TXNIP, TYROBP, UAP1L1, UBE2M, UBE2S,
UPF2, USP31, VAMP8, VNN2, VSIG4, WASIR1, YEATS4, ZBED5-AS1, ZNF124, ZNF431, ZNF493, ZNF514, ZNF529-AS1, ZNF680, ZNF818P, ZNF826P

Down-regulated or lower (233):
ACP2, ACP6, ADGRB3, ADHFE1, AHNAK2, AJAP1, ANGPT2, ANK1, ANKRD34C, APBA1, APLNR, APOLD1, ASB5, B4GALT6, BDNF, BRSK2, BTG2, C19orf33, CACNA2D2, CACNB3, CALN1, CBLN2, CCK, CCL2, CCN1,
CCN2, CDC42EP5, CDH10, CDH8, CELF4, CELF5, CFC1, CHD5, CHI3L1, CHI3L2, CHSY3, CLEC4GP1, CLSTN2, CNIH3, CNTN4, COL4A1, COLEC11, COPG2IT1, CPNE5, CPT1A, CUX2, CYP27C1, DACH2, DCTN1-AS1, DIO3,
DISP2, DLK1, DOK6, DUSP4, ECRG4, EGR1, EHBP1, EID2B, ELANE, ELAVL2, EMP1, EN1, EN2, ENDOD1, ENTREP2, ERC2, F3, FAM110C, FAM85A, FAR2, FGF13, FJX1, FLJ16779, FLJ30901, FOLR1,
FOXQ1, FRMPD1, FST, GABBR2, GABRA3, GABRB1, GADD45A, GCH1, GDPD5, GLUL, GPR26, GRHL3, GRIA1, GSTT1, GSTT2, HES5, HLA-DRB4, HOMER1, HTR2A, IGLON5, INSM1, INSM2, IRAG1, KANK4, KCNB1,
KCNJ16, KCNJ6, KIAA0319, KIF21A, KLF4, KLHL13, KNOP1, KYAT3, L1CAM, LINC00326, LINC00632, LINC00645, LINC01590, LINC02899, LINGO2, LOC100134317, LOC100286925, LOC100287331, LOC100287676, LOC100287813, LOC100510495, LOC101928307, LOC101929122, LOC285178, LOC285300,
LRPAP1, LRRC4B, LRRN3, MAB21L1, MAGEL2, MAP7D2, MARK4, MATN3, MEG8, MIR124-2HG, MIR22HG, MIX23, MLLT11, MYBPC2, MYH10, NAPSB, NCR3LG1, NELL2, NR4A2, NTSR1, ODAD1, OLFM3, OXTR, PAK3, PAK6,
PAX8-AS1, PBK, PCDH8, PCDHB16, PCSK1, PEG10, PHF24, PLBD2, PLPPR4, PMM2, PRKAR2B, PRLH, PRRG3, PRXL2B, PSD3, RAB3A, RAC3, RALYL, RAP1GAP2, RDH12, REEP1, RERGL, RET, RFPL1S, RGS16,
RGS17, RGS7BP, RIMS1, RNF128, ROBO2, RPE65, RSPO4, RUNDC3B, SCG2, SCN2A, SCN3B, SCN9A, SDHAP2, SELE, SEMA3G, SEPTIN3, SGIP1, SHISAL1, SIGLEC10, SLC10A4, SLC12A5, SLC13A5, SLC17A6, SLC18A2, SLC1A2,
SLC2A13, SLC35D3, SLC35F1, SLC6A3, SLITRK3, SLITRK5, SMIM10L2B, SNORD114-3, SOX11, STARD4, STMN2, SUSD1, SV2A, SV2B, SV2C, SYNGR3, SYT1, SYT17, SYT4, TAFA1, TAFA2, TBX15, TENM4, THY1, TIMP1,
TWIST1, UNC13C, VCL, VGLL3, WNT3, XAGE1B, XKR4, ZFP36

Study: GSE49036
